# BRD-A01320529_Salmeterol_MCF7_6.0_h_10.0_um

Organism: Homo sapiens
Source: Harmonizome dataset LINCS L1000 CMAP Signatures of Differentially Expressed Genes for Small Molecules
Set type: small molecule perturbation
Association: gene-small molecule associations by differential expression of gene following small molecule perturbation
Measurement: gene expression by L1000 assay

Increased expression (7):
- AMIGO2 (adhesion molecule with Ig like domain 2)
- AREG (amphiregulin)
- GAS6 (growth arrest specific 6)
- GPR37 (G protein-coupled receptor 37)
- IFT57 (intraflagellar transport 57)
- PELI1 (pellino E3 ubiquitin protein ligase 1)
- SQLE (squalene epoxidase)

Decreased expression (2):
- AKAP12 (A-kinase anchoring protein 12)
- EXOSC4 (exosome component 4)
